# Remote Require Ccctc-Binding Organizer GSE99230 1

Organism: Mus musculus
Source: Enrichr library RNAseq Automatic GEO Signatures Mouse
Set type: genes differentially expressed between conditions of a GEO RNA-seq study

Up-regulated or higher (250):
Rtn3, Atxn3, Rabggta, Tstd3, Ppa2, Etv1, Bhlhe40, Kit, Cbln1, Comt, R3hcc1, Tnr, Zbtb39, Bmp3, Mgat5b, Cpe, Ttyh1, Wdr41, Srl, Dennd4b, Pomk, Rgs17, Kcnh1, Kcnf1, Gaa,
Nrp1, Dact2, Cntln, Tspan14, Lancl2, Thsd4, Pcdhb21, Rex1bd, Lgals3bp, Pcdhga1, Emid1, Ubxn2a, Csgalnact1, Dixdc1, Vxn, Pcdhb10, Pcdhb5, Pcdhb20, C1qbp, Mrtfb, Gnptab, Smim30, Fam199x, Trim67, Atp7a,
Lamp1, Flrt3, Xtbd1, Pabpc4, Alcam, Bcap31, Ttc7b, S1pr1, Trhr, Tex261, Pcdhga3, Bnip3l, Pcdhb22, Cnst, Grik4, Gm10288, Dusp12, Tpm1, Fxyd7, Rhou, Rprm, Etfrf1, Socs2, Pcdhb4, Rpl36a,
Fsd1l, Pcdhb7, Thap12, Sertm1, Tpd52l1, Spast, Slc39a11, Znf41-ps, Dph7, Cdk17, Tmem191, Pten, Adam22, Nceh1, Mmp17, Mus81, Akap5, Fndc1, Iqgap2, Rrm2b, Mbnl1, Slc16a14, Ajm1, Cntnap3, Miso1,
Fbxo2, Grm5, Add2, Nudt17, Rnf144a, Amfr, Sgk1, Ube2j1, Slc7a11, Anxa5, Bak1, Fam177a, Thbs3, Dcn, Atp12a, Slc1a3, Elavl4, Pcdha4, Ubqln4, Traf6, Pcdhb17, Tmem14a, GM11518, Acbd4, Top1mt,
Slc38a3, Ncam1, Gabra5, Osbpl7, Ccdc177, Ctsa, Pcdhb16, Eps15, Rspo2, Acat2, Trpv2, Pcdhga12, Gsg1l, Rab12, Vma22, Rflnb, Nkd2, Pcdha7, Net1, Mob1b, Cntnap1, Gm14305, Aqp4, Ints7, Mthfd2,
Pcdhb13, Pcdhb12, Tgfb1i1, Efhd2, Tmem200a, Def8, Prkdc, Bola3, Fam171a2, mt-Co2, Arl15, Slc7a14, Nell1, Zfp991, Pcdhb14, Setd7, Acot11, Gstm1, Itga6, Prss35, Pcdhga11, Sh3bp5, Itga8, Pcdhb19, Kif21a,
Zfp992, Pxylp1, Siral2, Ube2e3, Arhgef26, Pcdhb18, Hmox1, Dbpht2, Parm1, Zdhhc18, Epdr1, Stum, Ptbp3, Sp3, Smim15, Anxa11, Cyb561d1, Adra2c, Trpm3, Plpp5, Klf9, Cacul1, Uck2, Agfg1, Pcdhgb1,
B3glct, Fam167a, Bcl7c, Snx19, Pcdhb11, Mrps2, Pcdhb9, Klhl23, Sertad4b, Ttc9, Lrrtm4, Kcns3, Tmem44, Pde8b, Egr2, Pithd1, Pcdhga2, Kat2b, Alpl, Rab8b, Cspp1, Aldh5a1, AI464131, Ptpn4, Ankrd6,
Capn2, Nsmce4a, Samd9l, Slc7a5, Grm1, Adprs, Emc2, Spef2, Ipcef1, Kpna2, Fst, Mdp1, Inpp5e, Mrpl23-ps1, Calhm5, Kctd4, Slc13a3, Mrm1, Derl1, Slc48a1, Itgb1, Msrb2, Ctcf, Dennd6b, Cdh22

Down-regulated or lower (250):
Bend6, Cr1l, Kdm4b, Tes, Pnma3, Pamr1, Slc45a4, Ogdhl, Rbm27, Prdx1, Rnf216, Gm7666, Sybu, Usp13, Ube2b, Ntng2, Extl1, Xkr6, Arl8b, Rnf213, Aldh7a1, Hspa1b, Usp42, Isoc1, Mblac2,
Pgam1-ps2, Abhd5, Serpinb9, Scmh1, Gpld1, Kif5a, Trp53inp1, Agrp, Pgr, Prrc2b, Ccdc91, Sh3yl1, Gm28635, Adissp, Gnao1, Borcs5, Klhl29, Igsf9b, Eef2kmt, Kcnip4, Fam53c, Aco1, Btbd6, Enoph1, Svil,
Epha7, Syn1, Gm14567, Shank2, Ncoa2, Fat4, Atp8b5, Slc12a5, Wnt9a, Snapc1, Ank3, Fbxo47, Bdh1, L3mbtl3, Apc2, Zfp772, Epas1, Vti1a, Gnpda2, Prkag1, Igfbp3, Aldh4a1, Tspan17, Smpd1, Ahnak,
Robo3, Mettl25, Stxbp1, Ctnna2, Cxadr, Irs1, Clcn2, Rin1, Zbtb45, Akap13, Ttc7, Slc32a1, Pitpnc1, Rasa1, Dtwd2, Itgb5, H2bc4, Ehd1, Ago2, Carmil3, Tmem229a, Nfxl1, Ermp1, Taf3, Slc1a1,
Sparc, Echdc1, Syn3, Klhl24, Gm15427, Hnrnpd, Lcorl, Mturn, Tars3, Zfp786, Tenm4, Cyp11a1, Caskin1, Aldh3b2, Aip, Nudt15, Cep120, Uimc1, Dnajb4, Zfyve9, Pcid2, Rasal1, Negr1, Clpb, Grn,
Hspa1a, Lrch2, Pcdhac2, Mycl, Sh2d3c, Ercc4, Panx2, Kcnk9, Zdbf2, Pcsk2, Ctnnd2, Prr12, Arap2, Pofut4, Tlcd4, Rhbdl1, Rab6b, Ncam2, Rdh10, Ociad1, Apc, Zfp41, Megf9, Utp15, Slc24a3,
Efcab6, Cacna2d3, B4gat1, Fuz, Abca8a, Gpc5, Edem1, Cdk19, Nxpe3, Hectd4, Sun2, Nbea, Slx9, Ccdc71l, Prmt2, Nudt5, Gsk3b, Cd46, Carm1, Rab40b, Ttc14, Ankrd45, Chd1l, Garnl3, Cdkn1b,
Ndrg1, Cry2, Inpp4a, Ccdc110, Dhx9, Gpcpd1, Lrp1, Rps6ka5, Lgr4, Plcxd2, Clasp2, Fhip2a, Mei4, Cyb561, Slc26a6, Sema4f, Tprkb, Stag1, Gemin4, Scn4b, Cacna1h, Ism1, Nkain1, Cacna1b, Lrtm1,
Nbl1, E2f3, Rgs7bp, Mnd1, Sptbn4, Mxd1, Nefh, TMEM28, Ppfia4, Bag1, Lmbrd1, Tbc1d9, Mctp1, Tcfl5, Atp1a3, Stard10, Asl, Mast3, Mapkbp1, Zfpm1, Ece1, Fzd4, Camk2a, Mapk8ip1, Ccdc136,
Dazl, Celsr2, Trim36, Galnt17, Col23a1, Gng7, Csmd2, Gm16485, Dpf3, Txnrd2, Fra10ac1, Dvl1, Zdhhc1, Dipk2a, Zpbp, Unc5d, Klf13, Pnpla3, Sms, Zcwpw2, Sod1, Mgat5, Ptpn14, Cdk9, Ocel1

Study: GSE99230
